# BA-23-MC77_0.01uM

Organism: Homo sapiens
Source: Harmonizome dataset NIBR DRUG-seq U2OS MoA Box Gene Expression Profiles
Set type: drug perturbation
Association: gene-drug perturbation associations by differential expression of gene following drug perturbation
Measurement: gene expression by RNA-seq

Dose=0.01uM, Oxcarbazepine, Sodium Channel Blockers targeting AQP4, SCN5A (Novartis, 34312)

Increased expression (1):
- VIM (vimentin)

Decreased expression (4):
- TIMM29 (translocase of inner mitochondrial membrane 29)
- RAB3GAP1 (RAB3 GTPase activating protein catalytic subunit 1)
- SNAP23 (synaptosome associated protein 23)
- WFS1 (wolframin ER transmembrane glycoprotein)

Link: https://pubchem.ncbi.nlm.nih.gov/compound/34312
